# MCF7 ENTACAPONE 10NM 24H

Organism: Homo sapiens
Source: Enrichr library Sciplex Drug Perturbation Signatures 2025
Set type: genes differentially expressed after treatment with a drug or compound
Resource: https://jaspar.elixir.no/

Up-regulated or higher (499):
ABCB9, ABHD12, ABI2, ACAP2, ACSL3, ACTN1, ADGRG6, ADISSP, AGAP3, AGO2, AGR2, AHNAK, AK1, ANK3, AOPEP, APPBP2, AREG, ARFGEF3, ARHGAP5, ARIH1, ARIH2, ARL15, ARPC4-TTLL3, ARTN, ASAP2,
ATAD2, ATF7IP, ATP13A1, ATP1A4, ATP1B1, ATP2B1, ATP6V1C1, ATP9A, ATRNL1, ATRX, ATXN1, ATXN7L1, AURKA, AXIN1, AZIN1, B4GALT1, BASP1, BCAP31, BCL2, BLTP2, BMP7, BTRC, CA4, CADM1, CALR,
CAMKK2, CAMSAP2, CAND1, CAPN1, CAPNS1, CBFA2T2, CBX5, CCM2, CCNB1, CCND1, CCNY, CCT4, CD24, CD63, CDC42BPG, CDK13, CDR2, CDSN, CELSR2, CEMIP2, CENPE, CEP350, CERS6, CERT1, CHCHD3,
CHMP1A, CKAP2, CLASP2, CLDN3, CLINT1, CLIP1, CLSTN1, CLTB, CLU, COBLL1, COG5, COMMD1, COPA, CORO1B, COX19, COX8A, CSDE1, CTNNA1, CYRIB, DAZAP2, DBNDD1, DCBLD2, DCP1A, DEK, DHX15,
DIAPH3, DLG1, DLG5, DMWD, DNM1, DNM1L, DOCK5, DPH6, DSCAM, DSPP, DSTN, E2F7, ECPAS, EEIG2, EGFL7, EIF1, EIF2AK3, ELAPOR1, ELP2, EMP2, EP300, ERBB3, ERCC6, ERGIC1, ERMP1,
ERRFI1, ESRP1, ESYT2, ETF1, FAF1, FAM168B, FAR1, FBXL17, FBXO11, FCF1, FGF12, FHIT, FLNA, FMN1, FOXK1, FOXK2, FREM2, FUBP3, GAPDH, GARRE1, GATC, GNAI2, GNPDA1, GOLGB1, GPD1L,
GPD2, GPR137, GPRC5A, GREB1, GSPT1, GTF2F2, GTF2IRD1, H2AZ2, H3-3B, HDLBP, HERC3, HIF1A, HNRNPA1, HRNR, HS3ST3A1, HSP90AA1, HSP90AB1, HSP90B1, IFI27, IFI6, IGF1R, IGSF1, ILF3, ILRUN, IMMP2L,
INPP4B, IP6K1, IQGAP1, IRF2BPL, IRS1, ITGAV, ITGB4, JARID2, JMJD1C, KAT6A, KDELR2, KDM5B, KIDINS220, KIF5B, KMT2A, KMT2C, KMT5B, KRIT1, KRTAP11-1, LAMA5, LAPTM4A, LAPTM4B, LATS2, LCMT1, LDLR,
LEO1, LEPROT, LGALS3BP, LITAF, LMBR1, LMNA, LNPEP, LOC102724023, LOC112694756, LONP2, LONRF2, LRRC41, LY6E, LYPD6B, MAP4, MAP7, MAPK10, MAVS, MAZ, MCFD2, MCM9, MDM2, MED13, MFGE8, MLEC,
MLPH, MRPL11, MRPL13, MRTFA, MSI2, MTPAP, MXD4, MYADM, MYH9, MYL12A, MYO1E, MYO6, MYOF, NAA16, NBEAL1, NCAPD2, NCKAP1, NEBL, NEDD9, NEK7, NFATC3, NFE2L2, NKTR, NPEPPS, NR1D2,
NR4A1, NRIP1, NSD1, NT5C2, NT5C3A, NUCKS1, NUP153, NUP210L, NUSAP1, OAZ1, OGA, OS9, P2RX4, P4HB, PABPC1, PAN3, PARD6B, PARP14, PAWR, PCED1B, PCNX2, PDIA3, PDXK, PDZD8, PER2,
PERP, PFKFB3, PFKP, PGR, PHLDA2, PHTF1, PIP4K2A, PIP5K1A, PLEC, PLIN3, PLXDC2, POLG2, POLH, PPP1CB, PPP1R13B, PPP1R9A, PPP4R3A, PRKAG2, PRKCH, PRKDC, PRLR, PRR14L, PRRC2C, PSME4, PTBP1,
PTBP2, PTEN, PTMA, PTPN12, PTPN2, PTPRK, PUM1, PUM2, PXDN, QRICH1, RAB10, RAB21, RAB31, RAB3GAP1, RABEP2, RABGAP1L, RACK1, RAD54L2, RALGAPA2, RANBP2, RANBP9, RAPGEF2, RBBP7, RBM15, RBM3,
RBPMS, RDX, RERE, REV3L, RHEB, RHOBTB3, RLF, RNASE1, RNF103-CHMP3, RNF115, RNF213, RPAP2, RPL12, RPL15, RPL27, RPL29, RPL3, RPL37, RPS2, RPS27A, RPS4X, RPS5, RPS6, RPS6KA3, RRAS2,
RTN3, RUSC2, RYBP, SAR1B, SCAF11, SCAMP2, SCD, SCUBE2, SEC24B, SEMA3C, SEPTIN11, SERBP1, SERINC5, SESTD1, SF3A3, SF3B3, SFMBT2, SFXN2, SGCG, SH3BP5, SHROOM3, SIDT1, SINHCAF, SLC1A5, SLC20A2,
SLC25A24, SLC25A25, SLC38A1, SLC39A11, SLC71A2, SLC7A2, SLC9A7, SMAD5, SMG6, SNRNP200, SNX29, SORT1, SPAST, SPCS3, SPNS1, SPPL3, SPRED2, SPTLC2, SPTSSB, SRGAP1, SRPK2, SRRM2, SSBP2, SSH2, SSR1,
ST14, STIL, STIP1, SYNE2, SYNGR2, SYT1, SYTL2, TACC1, TAGLN2, TALDO1, TAOK1, TBC1D9B, TBL1XR1, TENT2, TET2, TET3, TFF1, TFRC, TGOLN2, THOC2, TLK1, TMBIM6, TMEM178B, TMEM248, TMEM63B,
TMEM87B, TMOD3, TNFRSF21, TNKS2, TNRC18, TOB1, TOMM20, TOP6BL, TPD52, TPGS1, TPM1, TPM4, TPP2, TPR, TRA2A, TRAPPC8, TRIM37, TSPAN12, TTC17, TTC3, TTC8, TYW1, UBAP2, UBE2G2, UBE2H,
UBE3C, UBE4A, UBQLN1, UBR5, UGDH, UGGT1, UPF2, URI1, USP6NL, USP8, VCL, VEZT, VMP1, VPS35L, VPS45, WASF2, WASL, WDFY1, WDR44, WDR59, WDR73, WEE1, WIPF1, WNK1, WSB1,
WWC2, XBP1, XPC, XPO1, XRCC5, YME1L1, YTHDF1, YWHAE, YWHAG, YWHAZ, YY1, ZBTB20, ZBTB38, ZDHHC17, ZDHHC7, ZFAND3, ZFC3H1, ZHX2, ZKSCAN1, ZMYND8, ZNF217, ZNF43, ZNF782, ZNF83

Down-regulated or lower (499):
BAG3, RPL37A, PPP1R10, RNF169, ANKIB1, UBB, VAV3, ST3GAL2, CHSY1, H2AC6, TSC22D2, MPZ, MAST4, GATAD2B, KIF1B, MAP3K5, PTK2, AGO3, CELSR1, NTN1, PLEKHA7, NQO1, PPP6R3, ANKS1A, HDGFL3,
STK24, ZNF785, SMCHD1, NCOA3, MAGED2, TMEM41A, USP32, PRRC2B, ENO1, ABL2, ANKRD27, SQSTM1, STOX2, MALRD1, CAMKMT, ATXN7, PHGDH, PDSS2, RC3H2, SLC44A2, RIN2, NAALADL2, PSMC5, PACSIN2, COX6B1,
TAF3, ENAH, ACBD6, MED12, SLC6A4, ADCY9, CPA6, EHMT1, HSF1, MANEAL, NR6A1, BDP1, RPL28, ADAM15, ZRANB2, HP1BP3, FZR1, GFRA1, PSMA7, ADAT1, ZNF566, ASH1L, RPN2, ECHDC2, FGF13,
EIF3G, RPS25, ASL, CADPS2, CD47, DPM1, VKORC1L1, ST3GAL3, SEC11A, POLA1, GLRA3, GRIK5, ERN1, KIF27, IGFBP4, IQCK, PI4KB, CLTA, NECAB1, SKAP2, PRDX2, ISG15, CYB561, GAPVD1, BCAS4,
GSE1, STRBP, HELZ2, RANBP17, CXXC5, NEDD4, HSPH1, TACSTD2, CHD4, KRT8, NAA15, GRHL2, VRK1, SRPK1, CBL, TRIP12, GLI3, RMND5B, FAM13B, SOX4, PACS1, LRP1B, RANBP10, TRRAP, IRX3,
HECTD1, SLC35D2, DCAF7, KANSL1L, IDI1, BID, EIF4G3, SCAI, PTGES2, EZH2, FGD4, KRCC1, IPO9, MTHFD1, ATIC, TAMM41, GNA14, CDC42, EEF1A2, GCH1, ATP8B1, MTHFD1L, CNOT4, PDS5A, CTSD,
GANAB, NPC2, GNAQ, TRIM33, GABPB1, HMGN1, ANKRD13C, CCT2, SUPT16H, MKLN1, TRPS1, HCFC1, LRIG1, SLC24A3, KIF22, GTPBP4, ZNF512B, ADGRV1, RPS14, FAU, SEPTIN6, RABAC1, DCAF10, PALB2, RCOR1,
STAT1, ATP2A3, R3HDM2, DCDC2, PRDM2, B3GALNT2, DNAJC1, ERP44, TMCC1, GTF2I, HMGB1, SRP72, FKBP3, CEP128, BAZ1B, ADAR, NR2C2, PHC3, CANX, BCAS3, GPS1, UBE2J2, CDK6, GLE1, GAN,
ANKFY1, NUDC, THSD4, S100A13, NSMCE2, IVD, KIF4A, ARFGEF1, CAPZB, TMED10, NELL2, RRP1B, THRB, UBAC2, TBL1X, MTR, PPM1H, PSMA5, UBC, CPLANE1, UIMC1, PITPNB, BRIP1, SND1, CDC42BPA,
SCFD1, ACACA, ITPRID2, ATP13A2, SEPHS1, TOP1, TWSG1, VPS13B, DPP8, ZNF652, HUWE1, SURF4, PGRMC2, NPTN, HDHD3, HNRNPUL1, CYP1B1, VAV2, PBX3, SIPA1L3, TUBB4B, FAM120A, PLCXD3, GATAD1, BAZ1A,
SULF2, WBP1L, ANKRD11, TRIO, AHCYL1, RRP15, SPG11, GSTCD, USP48, CUX1, ATP5F1A, LLGL2, PKM, RNGTT, SAP130, MCU, MAF1, SLC19A2, GGA2, CEP250, NOP53, SLC25A1, PKP4, CCNC, DCPH1,
CFAP161, GNAS, CREBBP, KNL1, DYNC1LI2, KITLG, CSNK1A1, WDR83OS, ST3GAL1, MAPKAP1, TMEM63A, CHD6, RPL36AL, CDK5RAP2, BICDL1, WWOX, PRIM2, EEF2, BMPR1B, SON, IGFBP5, BMPR1A, RARA, SETDB1, FIS1,
YWHAB, DOP1B, SLC43A2, HNRNPF, ZFYVE28, TULP4, XXYLT1, CNKSR3, BCAS1, PDSS1, STX16, CCNI, PARD3B, GALNT6, RHBDD2, IRAK1, MBTPS1, METRN, ZRANB1, TMEM164, TRERF1, LRCH1, PCNT, CSTPP1, WDR70,
PARG, THOC7, RBFOX2, TBC1D16, CAMK2G, MYO16, UGP2, NKAIN1, ZMYND11, LGR4, SNX1, FANCC, QTGAL, FANCI, PARP16, RPL38, HSCB, WASHC5, HS6ST3, NR2F2, SMYD3, KRT19, TLN2, CREB1, PRKCE,
ADAMTS19, RNFT1, DHRS7B, SKA2, UBE2K, ST6GALNAC2, SCD5, TENM3, INTS6, LOXL2, SERINC2, KRT18, RBBP5, RFWD3, XPOT, GNB1, CENPP, TMPRSS4, MYBL1, UPF1, TRIM56, SKIC3, CLIC1, DPP9, MACROD2,
NUP98, TESK2, PEBP1, POLK, LMX1B, ANKRD17, RTN4RL1, KATNBL1, TNPO3, OSBPL1A, NUP214, TRIR, TSC22D1, NPAS3, ZNF609, SYNPO2, VCP, TANC2, PIK3R1, OLA1, ATG7, DPY19L4, RPS6KB1, ATXN2, GLYR1,
SACK1B, GRK4, ZMYM4, ZBTB35, PITRM1, AHCYL2, SERPINA3, PPP2R2A, DDX6, RUVBL2, RPS17, HPCAL1, ZC3HAV1, CD81, PRKCA, RXRA, RPRD2, NUBP2, PPM1G, MAP3K1, DSN1, THEM4, FOXN2, MIS18BP1, UBE2D2,
PARP6, PTBP3, PDXDC1, SIPA1L1, DEPTOR, EMSY, PPM1L, ABHD3, RFC2, ERBB4, PCBP3, ENOSF1, SEC31A, PUS7, LGALS3, NBPF10, CARM1, GNA11, MACF1, BPTF, ZDHHC20, CDKAL1, WWP1, NPDC1, BRAF,
STRN3, GPATCH8, KTN1, ERH, PREPL, ESR1, TUBGCP2, EVL, ZNF675, MYO1B, UNC45A, H4C3, KYNU, NCOA2, EPRS1, RUFY2, PALLD, TIMM23, MGP, RPL36A, CHCHD2, S100A11, PPP2R5E, PSMD1, TMTC3,
FUT8, SLC27A4, MAP3K20, ZFYVE16, SMURF2, LRBA, MED13L, ADIPOR2, ABCC1, RAD9A, TAF15, KPNB1, CHURC1, SPIDR, NCAPG2, NSD2, EIF4G1, MTG2, NCOR1, AKAP13, NAA25, PTPRJ, CSE1L, NRCAM
